Organism: Mus musculus
Source: Enrichr library Gene Perturbations from GEO
Set type: genes differentially expressed after knockdown, knockout, mutation or overexpression of the named gene
Resource: http://www.ncbi.nlm.nih.gov/geo/

Up-regulated or higher (279):
1700123O20Rik 1810055G02Rik Acly Acot7 Actn1 Adss1 Agps Akr1c18 Alas1 Aldoa Alox5ap Anxa2 Anxa3 Arhgdib Arid3a Arl11 Arl6ip1 Arln Arpc1b Arpc2 Atg12 Atp5mc3 Atp6ap2 Atp6v0b Atp6v0d1
Atp6v0e Atp6v1b2 Atp6v1e1 B4galt6 Bola2 Brk1 C3 Calr Camp Casp1 Ccl6 Ccl9 Cd47 Cd63 Cd93 Cebpb Cebpe Chchd10 Chil3 Chil4 Chordc1 Clptm1l Cmtm7 Cnih4 Coa3
Cops9 Cotl1 Cox4i1 Cpa3 Creld2 Cst3 Cstb Cstdc4 Ctsb Ctsg Cyba Cytip Dgat2 Dmkn Dok3 Dram1 Dstn Dtnbp1 Ear4 Ear6 Eif4ebp1 Elane Elovl5 Emb Eno1
Epx Erp29 Etfb F10 F13a1 Fam107b Fcer1a Fcgr2b Fcgr3 Fcnb Fdps Fkbp11 Flot2 Ftl1 G6pdx Gabarap Gapdh Gapt Gfi1 Gga2 Glrx Gm6548 Gnai2 Gpc1 Gpi1
Gpx1 Grina Gstm1 H1f2 Hdc Hibadh Higd2a HIST1H2AP Hk3 Hmgn2 Hmgn3 Hp Hsd11b1 Hsp90b1 Hvcn1 Idh1 Ifngr1 Irak3 Iscu Itm2b Kcnab2 Klhl6 Krtcap2 Lamp1 Lamtor4
Lbr Lcn2 Lgals1 Lgals3 Lrrc8d Ltb4r1 Ly6c1 Lyz1 Mapk14 Mapkapk2 Mapkapk3 Mcee Mcpt8 Med21 Mettl9 Mfn2 Mgst1 Mgst2 Mpo Mrpl12 Mrpl33 Mrpl42 Mrps24 Mrps26 Ms4a3
Msrb1 mt-Cytb mt-Nd1 mt-Nd4 Mt1 Mtap Psap Myl10 Myo1f Napsa Ncf4 Neu1 Ngp Nkg7 Nmt1 Nomo1 Npm1 Ear2 Nras Nt5dc2 Ostc Ostf1 Ostm1 P4hb Pabpc4
Parl Pdia3 Pdia4 Pdlim1 Pglyrp1 Pgp Phb2 Plac8 Plod3 Plpp5 Ppic Ppp2cb Prdx5 Prg2 Prss34 Prtn3 Pstpip1 Pycr2 Pygl Rab27a Rab31 Rab32 Rab5if Rac2 Rgcc
Rhog Rnaset2b Rnpep Rpia Rpl32 Rpl35 Rpl36al Rpl39 Rps2 Rps27l Rps29 Rps6ka1 Rtn3 S100a11 S100a8 S100a9 Scamp1 Scamp2 Scamp4 Sdcbp Sdf2l1 Sec11a Sec13 Sec61g Selenos
Sell Sem1 Sema4a Serp1 Serpinb1a Sgpp1 Sif1 Sirpa Siva1 Skap2 Slc68a1 Slc8b1 Slpi Smn1 Snx18 Sorl1 Sort1 Spcs3 Srgn Ss18l2 Ssr2 Ssr3 Ssr4 Stab1 Stfa1
Sun2 Surf4 Tfrc Tgm2 Thbs1 Timm8b Tmbim6 Tmed10 Tmed3 Tmed9 Tmem216 Tmem248 Tmem38b Tmem39a Tmem50a Tmsb4x Tmx4 Tnfaip8 Tnfsfm13 Trem3 Triobp Tspoap1 Tubb6 Ufc1 Uqcr11
Uqcrc1 Vat1 Vim Xbp1

Down-regulated or lower (321):
Abhd16a, Acss1, Ahsp, Akr1c12, Alad, Aqp1, Atad3a, Atp5if1, Atp5mc2, B2m, Banf1, Blvrb, Brix1, Btk, Ca2, Calm3, Casc3, Ccnd1, Cct3, Cct4, Cct6a, Cct8, Cd52, Cd59a, Cd81,
Cd9, Cdca7, Cdk4, Cdk6, Cdt1, Cdv3, Cenpa, Cetn3, Cish, Clic1, Clic4, Cmas, Csk, Csnk1e, Csrp1, Ctnna1, Cyb5b, Dazap1, Dcakd, Dctd, Dctpp1, Ddx21, Ddx39b, Dnmt3b, Dok2,
Eef1b2, Eef1g, Eef2, Eif1a, Eif3d, Eif3f, Eif3g, Eif3i, Eif3l, Eif4h, Eif5a, Elob, Emp3, Endod1, Erdr1x, Erh, F2r, Fads1, Fam78a, Farsb, Fermt3, Fkbp4, Fkbp8, Fth1, Fzr1,
G3bp1, Galk1, Gars1, Gfi1b, Gm10029, Gm10052, Gm12816, Gm5643, Gm6988, Gmpr, Golm1, Gp5, Gtpbp4, H2-D1, H2ac10, H2ac12, H2ac15, H2ac20, H2az1, H3c13, H3f3a, H3f3b, Hba-a1, Hbb-bs, Hbb-bt,
Hdgf, Hectd1, Hikeshi, Hint1, Hirip3, Hmgn1, Hnrnpa0, Hnrnpc, Hp1bp3, Hsd17b10, Hsd3b7, Hsp90ab1, Ier3, Ifi27, Ifi47, Ifitm1, Ifitm2, Ifitm3, Igfbp4, Impdh2, Irf2, Itga2b, Jpt1, Klhdc2, Laptm5,
Ldb1, Ldha, Lgals3bp, Lgals9, Litaf, Lmna, Lmnb1, Lmo2, Lpxn, Lrp12, Ly6a, Ly6e, Lypla2, Map2k3, Mapre1, Matr3, Mcm5, Mcts1, Mfge8, Mif, Mknk2, Mlf2, Mns1, Mrpl23, Msh6,
Mta3, Mtch1, Muc13, Naa10, Naca, Nap1l4, Ndufa7, Necap2, Nedd8, Nfe2, Niban2, Nlrp6, Nme1, Nme2, Noc2l, Nop56, Nsmce1, Nudc, Nup210, Nup62, Oaz1-ps, Orc6, Ormdl3, Pabpn1, Park7,
Pbk, Pcbp1, Pdap1, Pf4, Pfn1, Phactr4, Pip4k2a, Pip4p1, Plek, Plekha2, Plrg1, Plscr1, Polr2l, Pomp, Pon2, Ppa1, Ppid, Ppif, Ppp2r1a, Ppp3cb, Prdx1, Prdx2, Prdx4, Prkacb, Prkar1a,
Prkar2b, Prkd2, Prmt1, Prnp, Prpf19, Prr13, Psma4, Psma7, Psmb10, Psmb8, Psmb9, Psmd13, Psmd4, Psme1, Psme3, Ptpn6, Lars1, Pttg1ip, Puf60, Purb, Rab8b, Rap1b, Rasa1, Rcl1, Rela,
Rfc2, Ripor1, Rn18s, Rpa1, Rpl10a, Rpl12, Rpl18a, Rpl19, Rpl26, Rpl27, Rpl27a, Rpl3, Rpl31, Rpl34, Rpl36a, Rpl38, Rpl41, Rplp1, Rplp2, Rps11, Rps12, Rps13, Rps14, Rps15, Rps19,
Rps25, Rps3, Rps4x, Rps5, Rps7, Rps9, Rsl1d1, Rtraf, Samd14, Samsn1, Sap30, Sash3, Sbds, Scin, Serinc3, Serpina3f, Serpina3g, Sf3b2, Sfxn1, Sh3bgrl3, Sipa1l1, Sirt3, Slc24a3, Slc25a5, Slc2a3,
Lat2, Smap2, Smarcd2, Snap23, Snhg12, Snrpd1, Snrpd2, Snrpd3, Snrpf, Srsf5, Srsf7, Stap1, Suds3, Supt16, Supt4b, Szrd1, Tal1, Tex30, Tgfb1, Thumpd1, Tmem109, Tmem176b, Tmsb10, Tnfaip1, Treml1,
Trgv4, Trim28, Tubb5, Tyms-ps, Uba7, Ubb, Ubb-ps, Ube2l3, Ubg, Uba52, Ubl5, Ubxn1, Uqcc2, Uqcrh, Urod, Vamp8, Was, Wbp2, Znrd2, Zranb2, Zyx

Gene set: Cebpa KD mouse GSE55760 sample 2883
Study: GSE55760
